Organism: Mus musculus
Source: Enrichr library Gene Perturbations from GEO
Set type: genes differentially expressed after knockdown, knockout, mutation or overexpression of the named gene
Resource: http://www.ncbi.nlm.nih.gov/geo/

Up-regulated or higher (401):
Tigit Cyp2c68 Ccn2 Mir491 Irf9 Ccdc88a Swt1 Trim25 Ifi27l2a Mir467b Pdcd4 Arhgap6 Zfp677 Poglut3 Mettl5 Klra4 Oas1a Irf7 Or5d38 Adamts6 9130008F23Rik Agl Rexo5 Tut4 Senp8
Zfp758 Col12a1 Cdc25c Cry1 Rny1 Twist1 Ddias Riok1 Dnajc13 Esd Mga Mllt11 Ppp2r5a Snord87 Ifitm3 Ctla2a Zbed3 Slc30a4 Oasl1 Rpgr Apol9b Herc6 Snora34 Cemip2 Naaladl2
Cenpk Cyp2c55 Upf2 Glcci1 Bbs4 Ddx60 Ifna13 Mis18bp1 Scarna13 Rad54l2 Snord58b Slc15a3 1110059G10Rik Folh1 Intu Tbrg3 Mir186 Ube2w Zfp983 Zfp637 BC005561 Chordc1 Apobec1 Or4k37 Echdc1
Zfp934 Mir467d Oas1b Orm1 Cep192 Rbpms2 Tent5a Trim21 Hoxa1 Lemd3 Rnf24 Phldb2 Sp140 Eid1 Hoxb13 Pik3r3 Vps37b Spaca6 Usp11 Snora73a Zfp825 Rnf213 D230041D01Rik Prkar2b Gm8267
Bbs12 Id1 Otud1 Or4k15b Zup1 Gbp3 LOC435333 Hnrnpa3 Zfp821 Rsad2 Rnd3 Oasl2 Phf11d Dtx3l Tdrd7 Nuak1 Spo11 Bod1l Vmn1r178 Rlig1 Clec2d Dscc1 Gzf1 Sema5a Pml
Hint3 Cenpw Dclre1c Cenpe Trim14 Mir19a Prkce Cyp2d11 Gm5622 Snora2b Dlx2 6330407A03Rik Gm10484 Cyp2c67 Mx1 Iigp1c Snord52 Gm15085 Iigp1b Card6 Sp100 Zfp960 Glrx3 Slc35d1 Frmd5
Tlr4 Ttc7b Nabp1 Gbp2 Snord1b Zbtb7a Stat1 Snord73b Rigi Megf10 Ifit3 Cfap300 Rif1 Vwa5a Oard1 Ifi44 Aqp11 Fam72a Zbtb41 Ifi203 Opn3 Caap1 Rassf4 Rhox5 Slc25a40
Thoc2 Cep170 Rdh10 Trim30a B330016D10Rik Pnpt1 Mtr Ankrd12 Vmn2r79 Zfp971 Zfp943 Ces2c Rnf217 Umad1 Map2 Ccl5 Sfxn4 AI607873 Etv5 Rabgap1l Nmnat1 Gm12238 Gins1 Gata3os Cep70
Cstf3 5430411C19Rik Thap2 Ghr Mov10 Ifi202b Ctso Arhgap12 Zfp119a Ifit1 Ly96 Ifi211 Sp140l2 Dusp6 Or4c116 Zfyve16 Cspp1 Usp18 Csprs Mapre2 Zfp867 Mup4 Zfp52 Irgm1 Wdr47
Mitd1 Tstd3 Gm4924 Ankrd49 Or5b109 Isg15 Dnal1 Btc Ak1 Zfp442 Snord47 Ddx50 Dnaaf9 Parp14 Eola1 Dusp10 Cenpq Tor3a Txndc16 Ifit3b Mx2 Mblac2 Mir297b Tcp11x2 Dusp1
Oas2 Adar Ifi205 G2e3 Snora73b Or2l13 Lrig2 Plec Lcorl Ifna12 Fgb Apobec3 Psme2b Mybl1 Znfx1 Zfp937 Hmgn5 Anp32-ps Scarb2 Top1 Zc3h13 Kin Rdh14 C030016D13Rik Oas1c
Nmi Fam110c Lats2 Fam13b Or8k30 Golga4 Spdyaos Pmp2 Tlr3 Srr Sfmbt2 Gbp7 Smad7 H3c15 Rpap3 Tomm5 Rbm41 Lgals3bp Prl2b1 Snora19 Arhgef12 Zfp472 Spink8 Plk3 Zfp942
Arl5a Ptpn22 Gpnmb Depdc1a Sclt1 Zfp420 Pdcd10 Pitpnc1 Rab18 Mirlet7a-2 Cfap69 Hyls1 Gadd45g Kbtbd8 Ifit1bl2 Plpp3 Kif20b Plscr2 Gm4841 Klk1b8 H1f10 Mcts1 Zfp944 AB010352 C1galt1c1
Cwf19l2 Ccnf Myc Arhgap18 Cenpc1 Cpap Sgo1 Zfp229 Cth BC005685 Shox2 Ccdc18 Cd52 Phf11c Trip11 Or5d39 Gdap10 Xaf1 Gm10551 Ift74 Mir100 Irgm2 Flvcr2 Eid3 Wdr44
Snord38a Gm20939 Gm5941 Eif2ak2 2410024N13Rik Magohb Odf2l Zfp119b Trim59 Or5ak23 Etaa1 Pate14 Gm10509 Tex24 Vmn1r76 Bst2 Masp1 Nlrp4e Slc4a1ap Cavin2 Zfp617 Zfp626 Rfesd Phf11a Xrn1
Ifi27 Atp6v1b2 Rtp4 Ranbp9 Gbp11 Mir350 Lsm5 Gadd45a Rbm12b2 Mir466 Ube2l6 Dnm3os Cldn34-ps Lrrcc1 Slc16a10 Stat2 Tap1 Rbmx Chn1 Fam171b Mfsd11 Helz2 Samd9l Ap4e1 Gm7444
Oas3

Down-regulated or lower (199):
1700031F05Rik, Acsf2, Adam22, Adam26b, Adh1, Adh7, Agt, Aldh1a3, Aldh1a7, Aldoc, Angptl7, Anxa8, Arg1, Bbs9, Bcl3, Bmf, Bmpr1b, Bst1, Cadm2, Cbr2, Cd28, Cd9, Cdcp3, Cdkn1a, Ceacam1,
Cemip, Cgref1, Chid1, Cish, Cldn1, Coq3, Cpm, Cxcl1, Cxcl2, Cxcl5, Cyp2b10, Cyp3a25, Cyp51, D730001G18RIK, Dcps, Ddit4, Defb23, Dhcr24, Dhcr7, Dnajb9, Dpep1, Dtx4, Ecm1, Edn1, Efna1,
Ehf, Eif1ad15, Elf3, Eno3, Entpd3, Ephx1, F3, Fbln2, Fos, Fosb, Fxyd5, Gfra1, Glipr2, Gpc1, Gpd1, Gpr146, Gsta4, Gstm1, Gusb, H1f1, Hba-a1, Herpud1, Hhat, Hmgcs1, Idh1,
Ier3, Ifi30, Igfbp5, Ighm, Il4ra, Il6ra, Irf1, Jup, Klf10, Klk1b24, Klk1b9, Krt13, Krt14, Krt15, Krt17, Krt19, Krt4, Krt7, Krt79, Krt8, Lama4, Lamb3, Lamc3, Lce1c, Lhpp,
Lncpint, Lpin1, Lxn, Mageb4, Mapk13, Mir155, Mir23a, Mir27a, Mir338, Mir342, Mir667, Mirlet7c-2, Msln, Msmo1, Mustn1, Mvd, Myl6, Nfkbia, Nfkbid, Nfkbie, Nfkbiz, Npnt, Npy, Nr1d1, Nr4a2,
Obp2a, Ogn, Olfml3, Olfr100, Or10al2, Or4a79, Or6c8, Or8b42, P2ry2, P4ha3, Pate11, Pdk2, Plac8, Pnrc1, Porcn, Postn, Pparg, Ppp1r1b, Prss8, Ptgs1, Rab27a, Rab42, Rarres1, Rbm47, Rel,
Zfp36, Rnf187, Rtl1, S100a14, S100a16, S100a4, Sbpl, Scgb1a1, Scnn1a, Scnn1g, Sdc1, Sdc3, Serping1, Slc43a2, Slpi, Slurp1, Smarcd3, Snora31, Snora44, Snord3a, Sod1, Sparc, Spint1, Spon1, Spryd3,
Stap2, Steap4, Stra6, Sulf2, Tcn2, Tgm2, Timp2, Tmed9, Tmem100, Tmem223, Tmsb4x, Tnfaip3, Tnip1, Tnnt2, Tnp1, Tnxb, Tprg1l, Tsnax, Txnip, Vpreb1a, Wfdc6a, Wnt4, Wnt6, Zfp750

Set: Twist1 OE mouse GSE50002 sample 1076
Study: GSE50002
